# RTN4

Organism: Homo sapiens
Source: CM4AI KOLF21J CRISPRi Gene Perturbation Atlas, Harmonizome

Up-regulated genes (240):
ABCA13, ABCA4, ABCA6, ACER1, ACKR4, ACY3, ADAMTS7, ADAMTSL2, ADAT3, AKNAD1, ALOX5AP, ALS2CL, ANTXRL, APBB1IP, APOL6, ASB17, ASB9, AZGP1, BAG3, BDKRB1, BSN, BSX, BTNL3, C20orf173, CATSPERZ,
CCDC154, CCDC191, CCNO, CCR7, CD160, CDCP2, CETP, CHAD, CHMP1B, CLDN34, CLEC18B, CLEC19A, CLEC4D, CLNK, CNTD1, COL14A1, COP1, CPZ, CRH, CSPP1, CSTL1, CTSS, CWH43, CYP3A4, CYSLTR1,
DDIT4L, DRD3, DRP2, EBLN1, EIF3M, ENTPD3, EPG5, FAM246C, FBXL8, FCER1G, FFAR2, FIBIN, FMNL1, FOLH1, FOXA1, FOXQ1, FPR1, FREY1, FRMPD1, FYB1, FZD9, GAD1, GALNT15, GATA5, GCLM,
GJB6, GOLGA6A, GP1BB, GRK1, GRXCR1, GSTT2, GSTT4, GTF2H3, GTF3C6, GUCY1A1, H1-6, H2BC17, HECW1, HLX, HNRNPH2, HRCT1, HRH4, HTRA4, ICAM2, IHO1, IL17A, IL17REL, IL1B, KCNA5, KCNF1,
KIF4B, LAMP5, LILRA4, LILRB3, LIPC, LONRF1, LRRN4, LST1, LVRN, LYVE1, MAOA, MB, MED12, MEPE, MGST1, MS4A12, MS4A15, MUC6, MZT2A, NAV2, NFKBIA, NKG7, NLRP6, NPBWR1, NTS,
NUTM2A, ONECUT3, OOSP3, OR2AJ1, OR52A5, OR52N5, OR56A4, OR56B1, OR56B2, OR6J1, ORMDL3, PATJ, PAXBP1, PCDHA12, PCDHA5, PCDHGA1, PF4V1, PHF21B, PIAS1, PIK3CG, PITX1, PKP2, PLCG1, PLCH2, PNLIPRP1,
PNMA6F, PODNL1, POLD2, POMGNT2, PPP2R2A, PRICKLE4, PROX2, PRR29, PSMA1, PSMA8, PTPN22, PXT1, R3HDML, RALB, RBPMS2, RDH16, RELN, REPS2, RFPL3, RGCC, RGS11, RGSL1, RHEX, RPP14, RPS6KA5,
RTBDN, RTL5, RTN4RL1, SAG, SCNN1B, SERGEF, SERPINB3, SERPINB7, SGCG, SH2D6, SLC10A5, SLC22A13, SLC38A3, SLC6A17, SNAPC1, SOAT2, SOSTDC1, SOX12, SP5, SPATA19, SPDEF, SRRM3, SSX2IP, STARD6, STAT2,
SUCO, TAS1R1, TBC1D10C, TCEAL3, TEKT1, TEX53, TG, THEMIS, TIMP4, TMEM201, TNKS, TPPP2, TREM2, TRIM33, TRIM8, TSGA13, TSHZ1, TSPAN12, TSPAN16, TSPAN8, TSR2, TTC22, TTC27, TTLL13, TTN,
UCP3, VGF, VMO1, VN1R2, VPS54, WWC2, ZACN, ZDHHC18, ZNF366, ZNF436, ZNF503, ZNF512, ZNF560, ZNF723, ZNF891
